# CPC006 SW948 6H-cay10618-10.0

Organism: Homo sapiens
Source: Enrichr library LINCS L1000 Chem Pert
Set type: genes differentially expressed after treatment with a drug or compound
Resource: https://clue.io/

Up-regulated or higher (67):
- WFDC8 (WAP four-disulfide core domain 8)
- CCND2 (cyclin D2)
- PPP1CC (protein phosphatase 1 catalytic subunit gamma)
- NOTCH1 (notch receptor 1)
- KLHL26 (kelch like family member 26)
- CASKIN2 (CASK interacting protein 2)
- PDE4DIP (phosphodiesterase 4D interacting protein)
- CCR1 (C-C motif chemokine receptor 1)
- AFP (alpha fetoprotein)
- DPYSL4 (dihydropyrimidinase like 4)
- CIZ1 (CDKN1A interacting zinc finger protein 1)
- ADAMTS8 (ADAM metallopeptidase with thrombospondin type 1 motif 8)
- HTR5A (5-hydroxytryptamine receptor 5A)
- UTP14A (UTP14A small subunit processome component)
- NPBWR2 (neuropeptides B and W receptor 2)
- IFNGR1 (interferon gamma receptor 1)
- EP300 (EP300 lysine acetyltransferase)
- CCL25 (C-C motif chemokine ligand 25)
- ATP6V0A1 (ATPase H+ transporting V0 subunit a1)
- CLTA (clathrin light chain A)
- RAMP2 (receptor activity modifying protein 2)
- NEU2 (neuraminidase 2)
- PMP22 (peripheral myelin protein 22)
- NEMP1 (nuclear envelope integral membrane protein 1)
- RTN3 (reticulon 3)
- DYNC1LI2 (dynein cytoplasmic 1 light intermediate chain 2)
- EPS8 (EGFR pathway substrate 8, signaling adaptor)
- ATAD2 (ATPase family AAA domain containing 2)
- ATOSB (atos homolog B)
- TLCD3A (TLC domain containing 3A)
- ITGB3 (integrin subunit beta 3)
- SYNRG (synergin gamma)
- PPIA (peptidylprolyl isomerase A)
- NPM1 (nucleophosmin 1)
- CD81 (CD81 molecule)
- IMPDH1 (inosine monophosphate dehydrogenase 1)
- FBXL12 (F-box and leucine rich repeat protein 12)
- CCKAR (cholecystokinin A receptor)
- FERMT2 (FERM domain containing kindlin 2)
- ANKRD12 (ankyrin repeat domain 12)
- CMAS (cytidine monophosphate N-acetylneuraminic acid synthetase)
- EDA (ectodysplasin A)
- APMAP (adipocyte plasma membrane associated protein)
- PTPRC (protein tyrosine phosphatase receptor type C)
- FRMPD1 (FERM and PDZ domain containing 1)
- CEP97 (centrosomal protein 97)
- HUNK (hormonally up-regulated Neu-associated kinase)
- LOXL2 (lysyl oxidase like 2)
- NPY (neuropeptide Y)
- UBQLN2 (ubiquilin 2)
- PPFIBP2 (PPFIB scaffold protein 2)
- NOX4 (NADPH oxidase 4)
- ADH5 (alcohol dehydrogenase 5 (class III), chi polypeptide)
- INHBE (inhibin subunit beta E)
- WASHC3 (WASH complex subunit 3)
- SHTN1 (shootin 1)
- PRDM5 (PR/SET domain 5)
- CARMIL1 (capping protein regulator and myosin 1 linker 1)
- TM4SF1 (transmembrane 4 L six family member 1)
- NR0B1 (nuclear receptor subfamily 0 group B member 1)
- PATJ (PATJ crumbs cell polarity complex component)
- NPM3 (nucleophosmin/nucleoplasmin 3)
- NR0B2 (nuclear receptor subfamily 0 group B member 2)
- PRNP (prion protein (Kanno blood group))
- CLN3 (CLN3 lysosomal/endosomal transmembrane protein, battenin)
- IL22RA1 (interleukin 22 receptor subunit alpha 1)
- IGHM (immunoglobulin heavy constant mu)

Down-regulated or lower (42):
ACAA1 HGD CDC45 SPX PPIC CD164 PTPN13 HDGFL3 ATXN7L1 CHEK2 ADGRB3 DKFZP547G183 CAPNS1 BLOC1S1 ABHD2 ATP6V0C CBX8 EIF5A EML3 PIK3C2B TLE1 AQP1 ERBB3 ARPP19 ANXA11
BCAT1 SOX11 GABRR2 PXN CINP ATP6V1D ARMH3 HELZ DRAM1 DYNLL1 SCP2 HESX1 ADM PPID ARHGAP15 CCL5 NTRK2
